Organism: Homo sapiens
Source: Enrichr library LINCS L1000 Chem Pert
Set type: genes differentially expressed after treatment with a drug or compound
Resource: https://clue.io/

Up-regulated or higher (56):
- ABR (ABR activator of RhoGEF and GTPase)
- ADAMTS7 (ADAM metallopeptidase with thrombospondin type 1 motif 7)
- ALDOA (aldolase, fructose-bisphosphate A)
- AMDHD2 (amidohydrolase domain containing 2)
- AMPD2 (adenosine monophosphate deaminase 2)
- ANKRD26 (ankyrin repeat domain 26)
- AOX1 (aldehyde oxidase 1)
- APMAP (adipocyte plasma membrane associated protein)
- ASRGL1 (asparaginase and isoaspartyl peptidase 1)
- BTF3P11 (basic transcription factor 3 pseudogene 11)
- C11orf71 (chromosome 11 open reading frame 71)
- CALU (calumenin)
- CAPN10 (calpain 10)
- CCL18 (C-C motif chemokine ligand 18)
- CDC14B (cell division cycle 14B)
- CHD5 (chromodomain helicase DNA binding protein 5)
- CRYGB (crystallin gamma B)
- CUL4B (cullin 4B)
- CXCR5 (C-X-C motif chemokine receptor 5)
- DDR2 (discoidin domain receptor tyrosine kinase 2)
- DNMT1 (DNA methyltransferase 1)
- DOCK10 (dedicator of cytokinesis 10)
- ENPP1 (ectonucleotide pyrophosphatase/phosphodiesterase 1)
- GJD2 (gap junction protein delta 2)
- HLA-DRA (major histocompatibility complex, class II, DR alpha)
- HUNK (hormonally up-regulated Neu-associated kinase)
- IGF1R (insulin like growth factor 1 receptor)
- JPT2 (Jupiter microtubule associated homolog 2)
- KCNJ16 (potassium inwardly rectifying channel subfamily J member 16)
- KLHL22 (kelch like family member 22)
- KLHL26 (kelch like family member 26)
- KLHL9 (kelch like family member 9)
- L1CAM (L1 cell adhesion molecule)
- LONP2 (lon peptidase 2, peroxisomal)
- MSX1 (msh homeobox 1)
- MVB12B (multivesicular body subunit 12B)
- NHLRC2 (NHL repeat containing 2)
- NOS3 (nitric oxide synthase 3)
- NPHP4 (nephrocystin 4)
- PLPBP (pyridoxal phosphate binding protein)
- PNP (purine nucleoside phosphorylase)
- PROM1 (prominin 1)
- PRPH (peripherin)
- PTGDR (prostaglandin D2 receptor)
- RPAIN (RPA interacting protein)
- SFRP1 (secreted frizzled related protein 1)
- TAX1BP1 (Tax1 binding protein 1)
- TBC1D9B (TBC1 domain family member 9B)
- TCF12 (transcription factor 12)
- TCP11L1 (t-complex 11 like 1)
- TJAP1 (tight junction associated protein 1)
- TMEM230 (transmembrane protein 230)
- TSKU (tsukushi, small leucine rich proteoglycan)
- TXNRD1 (thioredoxin reductase 1)
- WSB1 (WD repeat and SOCS box containing 1)
- YME1L1 (YME1 like 1 ATPase)

Down-regulated or lower (33):
- CADM4 (cell adhesion molecule 4)
- EVA1B (eva-1 homolog B)
- ADCY2 (adenylate cyclase 2)
- IGF2R (insulin like growth factor 2 receptor)
- EXOSC4 (exosome component 4)
- UBE3B (ubiquitin protein ligase E3B)
- MAOB (monoamine oxidase B)
- OXCT1 (3-oxoacid CoA-transferase 1)
- GRN (granulin precursor)
- STK25 (serine/threonine kinase 25)
- MROH9 (maestro heat like repeat family member 9)
- HLTF (helicase like transcription factor)
- AKT1 (AKT serine/threonine kinase 1)
- AHSA1 (activator of HSP90 ATPase activity 1)
- NMT1 (N-myristoyltransferase 1)
- HADHB (hydroxyacyl-CoA dehydrogenase trifunctional multienzyme complex subunit beta)
- AP1M2 (adaptor related protein complex 1 subunit mu 2)
- STIMATE (STIM activating enhancer)
- CDKN2D (cyclin dependent kinase inhibitor 2D)
- GAP43 (growth associated protein 43)
- CENPM (centromere protein M)
- EED (embryonic ectoderm development)
- EFR3B (EFR3 homolog B)
- GAPDH (glyceraldehyde-3-phosphate dehydrogenase)
- KANSL1L (KAT8 regulatory NSL complex subunit 1 like)
- SLC19A4P (solute carrier family 19 member 4, pseudogene)
- STAT5B (signal transducer and activator of transcription 5B)
- HMGCS1 (3-hydroxy-3-methylglutaryl-CoA synthase 1)
- C19orf53 (chromosome 19 open reading frame 53)
- GNAS (GNAS complex locus)
- RNMT (RNA guanine-7 methyltransferase)
- HAGH (hydroxyacylglutathione hydrolase)
- SNHG20 (small nucleolar RNA host gene 20)

Gene set: CPC001 PC3 24H-dichlorobenzamil-10.0
